# DOT1L DELETION MOUSE GSE25911 CREEDSID GENE 453 DOWN

Organism: Mus musculus (genes given as human orthologs)
Source: ChEA3 benchmark signatures
Content: genes that go down after a single transcription factor is knocked out, knocked down or overexpressed (GEO study)

Genes (255):
HNRNPA1, SNAP23, SMIM14, METTL14, GOLPH3L, B3GNT2, TRIM28, SINHCAF, SF3B1, SCAF4, OXCT1, PRR13, ARPC5L, CUL1, RPL11, EMG1, B2M, CCNDBP1, CKS1B, HMGCS1, RPL23, CCT7, PKIG, ATF1, CCDC107,
INTS5, GET3, ATP6AP2, WNK1, COX5B, SNHG6, USP1, MED4, ENY2, MCM6, ACYP1, ATP5F1E, MARF1, ATP11B, LENG8, MARS1, PSMB2, BCL2, PCBD2, SARS1, RSL24D1, RAN, CSDE1, PTGES3, CHSY1,
TRIM44, LMAN1, PARN, PDCD4, PSAT1, ETFB, FGFR1OP2, NANS, DEPDC1B, GSR, RPSA, NCAPG, CLK4, PSMD14, SLCO4A1, DNMT1, CD81, ASAH1, COXFA4, STARD7, CMTM7, FAM168B, OS9, MYH9, SFPQ,
NUBPL, HNRNPH1, FAF1, VDAC1, RPLP1, CDK1, MCM7, NUPR1, IFI30, CETN3, MSL3, CDCA5, NUDT3, HSPA2, HNRNPA3, ZCRB1, AARS1, CEP43, ZCCHC9, GVINP1, YBX1, MYCN, NDUFA2, NRG4, MRPL48,
SYCE2, IVNS1ABP, NOP53, MKI67, UQCC5, SEC61G, HECTD1, TYW5, FANCG, RRM2, CLK3, CPSF4, DCTN5, FDX1, PTGR1, POLG2, SNORD104, PPP1CA, CXCR4, PAF1, TBC1D31, ABHD14A, FHIP2B, ADM, CIZ1,
WSB1, CD53, SMARCE1, EIF5A, MYL10, MILR1, MPND, LAMTOR1, RPS12, CLTA, TUBA1B, FRAT2, SELENOW, COLGALT1, DDX19A, TFDP1, FADS1, EEF2, MIS18A, CHTOP, ZDHHC24, FEN1, KDELR2, RUNX2, NAGA,
H1-4, FUS, SLC25A46, DBT, ITGA6, THOC2, PNISR, KDM1A, IRF2BP2, EIF3C, HDLBP, MRPL39, RPLP2, NDUFA13, UBXN1, NDUFB7, PHKB, COPS4, PEBP1, MYLK, CHCHD6, PPP2R1A, RNF111, PTAR1, SSR3,
WBP11, HNRNPU, RBX1, IL17RA, RPL28, EEF2K, HNRNPH3, H4C3, ATP5F1B, CHD9, RPL27A, CBR4, SMG7, REPIN1, AHCY, GDPD3, GSTM1, ELP2, YWHAH, EMP3, NPLOC4, ZBTB18, CALM2, MOCS2, CDKAL1,
ACTR2, ACSL5, PRELID3B, RPL14, MLEC, ACAT2, DROSHA, PCNA, GRN, SMC4, ADAM17, ECD, XIST, SSB, RNASEH2B, TAPBP, SRFBP1, CERS6, HNRNPF, TCP1, RPL27, FIP1L1, PHKA2, L2HGDH, CNTD1,
DNAH11, DHX40, YWHAE, CDCA8, NUCB2, RPL38, CBFB, PLA2G4A, RPS25, DNAJB11, CD24, RIC8B, TM9SF3, EIF2B2, HMGN1, RFWD3, QRICH1, GATAD1, SGF29, IFT38, RNF38, PTBP3, SPN, RPL18, CPNE2,
TRIM25, LRWD1, LAPTM4B, HOXA3, LIG1
